# Anastrozole_A-427

Organism: Homo sapiens
Source: Harmonizome dataset Tahoe Therapeutics Tahoe 100M Perturbation Atlas
Set type: drug perturbation
Association: gene-drug perturbation associations by differential expression of gene following drug perturbation
Measurement: gene expression by RNA-seq

Anastrozole perturbation in A-427 cell line (Tahoe Therapeutics)

Increased expression (100):
HSP90AB1, SERPINB2, ANXA1, HNRNPA2B1, EIF1, ITGB1, MYH9, TPM3, TPI1, DCBLD2, RPS12, HSP90B1, HSP90AA1, RPS2, RPL3, HSPA8, MYL6, HNRNPA1, HNRNPH1, RRM2, SCD, SRRM2, SPTBN1, NAP1L1, RPS3,
CALR, ASPH, HSPD1, SLC38A2, HIVEP2, WNK1, HUWE1, CPNE1, INTS6, DSPP, DYNC1H1, CTNNA1, CPOX, KTN1, BRD2, NFE2L1, DNAJA1, XPOT, PPP1R15A, ERC1, SMC1A, EIF4G1, SET, DNAJC5, HMGA2,
USP9X, CALM2, HNRNPU, GOLGB1, EZR, IPO7, C6orf62, ACTG1, EIF4G2, SEMA3C, UBR4, DENND5A, WWOX, EIF4A2, AHNAK, NUMA1, EEF1G, EEF1A1, TRIO, DST, ADIPOR2, LPP, SQSTM1, CLTC, PABPC1,
APLP2, FAT1, LRMDA, PRRC2C, SFPQ, BIRC3, DDX3X, YAP1, PPP6R3, TXNRD1, RPL37A, ZNF638, MSN, MACF1, IGF2R, PDGFC, DDX39B, PLEC, NPM1, DNAJB1, EIF3A, RNF213, SF3B1, SPTAN1, DDX5

Decreased expression (100):
- GAPDH (glyceraldehyde-3-phosphate dehydrogenase)
- VIM (vimentin)
- TMSB10 (thymosin beta 10)
- ATP5F1B (ATP synthase F1 subunit beta)
- PFN1 (profilin 1)
- HMGA1 (high mobility group AT-hook 1)
- MGAT4C (MGAT4 family member C)
- SLC2A3 (solute carrier family 2 member 3)
- BIRC6 (baculoviral IAP repeat containing 6)
- RAB7A (RAB7A, member RAS oncogene family)
- SMURF2 (SMAD specific E3 ubiquitin protein ligase 2)
- TUBA1B (tubulin alpha 1b)
- MMP12 (matrix metallopeptidase 12)
- HSPB1 (heat shock protein family B (small) member 1)
- STARD4 (StAR related lipid transfer domain containing 4)
- DKK1 (dickkopf Wnt signaling pathway inhibitor 1)
- S100A6 (S100 calcium binding protein A6)
- ALDH1A1 (aldehyde dehydrogenase 1 family member A1)
- ERO1A (endoplasmic reticulum oxidoreductase 1 alpha)
- MYL12B (myosin light chain 12B)
- CLDN1 (claudin 1)
- NR5A2 (nuclear receptor subfamily 5 group A member 2)
- RPLP1 (ribosomal protein lateral stalk subunit P1)
- IFIH1 (interferon induced with helicase C domain 1)
- DLC1 (DLC1 Rho GTPase activating protein)
- BCHE (butyrylcholinesterase)
- NHSL1 (NHS like 1)
- TMEM123 (transmembrane protein 123)
- GCG (glucagon)
- RPS24 (ribosomal protein S24)
- DTNA (dystrobrevin alpha)
- RPS16 (ribosomal protein S16)
- KPNB1 (karyopherin subunit beta 1)
- GARS1 (glycyl-tRNA synthetase 1)
- RPL35A (ribosomal protein L35a)
- KRR1 (KRR1 small subunit processome component)
- KLHL24 (kelch like family member 24)
- SYT1 (synaptotagmin 1)
- YBX3 (Y-box binding protein 3)
- ITGBL1 (integrin subunit beta like 1)
- EGLN1 (egl-9 family hypoxia inducible factor 1)
- KHDRBS1 (KH RNA binding domain containing, signal transduction associated 1)
- SRGAP1 (SLIT-ROBO Rho GTPase activating protein 1)
- WDR45B (WD repeat domain 45B)
- ZNF804A (zinc finger protein 804A)
- RPS21 (ribosomal protein S21)
- RPLP0 (ribosomal protein lateral stalk subunit P0)
- S100A10 (S100 calcium binding protein A10)
- RPLP2 (ribosomal protein lateral stalk subunit P2)
- TM4SF1 (transmembrane 4 L six family member 1)
- HMGB1 (high mobility group box 1)
- P4HA1 (prolyl 4-hydroxylase subunit alpha 1)
- RPL32 (ribosomal protein L32)
- RASAL2 (RAS protein activator like 2)
- FTL (ferritin light chain)
- CHCHD2 (coiled-coil-helix-coiled-coil-helix domain containing 2)
- RBM3 (RNA binding motif protein 3)
- NDUFV2 (NADH:ubiquinone oxidoreductase core subunit V2)
- PPDPF (pancreatic progenitor cell differentiation and proliferation factor)
- RAB1A (RAB1A, member RAS oncogene family)
- NAV3 (neuron navigator 3)
- LARP1 (La ribonucleoprotein 1, translational regulator)
- RPL8 (ribosomal protein L8)
- ANKRD12 (ankyrin repeat domain 12)
- THOC2 (THO complex subunit 2)
- PHLDA1 (pleckstrin homology like domain family A member 1)
- MAP3K2 (mitogen-activated protein kinase kinase kinase 2)
- CNOT2 (CCR4-NOT transcription complex subunit 2)
- PRR11 (proline rich 11)
- CMSS1 (cms1 ribosomal small subunit homolog)
- VDAC1 (voltage dependent anion channel 1)
- CBX3 (chromobox 3)
- PUM2 (pumilio RNA binding family member 2)
- MDM2 (MDM2 proto-oncogene)
- RPS14 (ribosomal protein S14)
- NUCKS1 (nuclear casein kinase and cyclin dependent kinase substrate 1)
- LDHB (lactate dehydrogenase B)
- RPS23 (ribosomal protein S23)
- RPL28 (ribosomal protein L28)
- SLC38A1 (solute carrier family 38 member 1)
- MAP1LC3B (microtubule associated protein 1 light chain 3 beta)
- SLC25A36 (solute carrier family 25 member 36)
- RPL27A (ribosomal protein L27a)
- FAM162A (family with sequence similarity 162 member A)
- RPS25 (ribosomal protein S25)
- H1-0 (H1.0 linker histone)
- CCT4 (chaperonin containing TCP1 subunit 4)
- CNRIP1 (cannabinoid receptor interacting protein 1)
- RPS15 (ribosomal protein S15)
- RPL19 (ribosomal protein L19)
- RPL36A (ribosomal protein L36a)
- USP34 (ubiquitin specific peptidase 34)
- CAPNS1 (calpain small subunit 1)
- ADGRG6 (adhesion G protein-coupled receptor G6)
- KIF18B (kinesin family member 18B)
- ASTN2 (astrotactin 2)
- ANKRD28 (ankyrin repeat domain 28)
- GNAS (GNAS complex locus)
- DDB2 (damage specific DNA binding protein 2)
- CXADR (CXADR cell adhesion molecule)
